Gene list: Erbb2 Igf1R Raf1 Samples GSE73628 6
Species: Homo sapiens
Database: Enrichr library RNAseq Automatic GEO Signatures Human
Study: GSE73628
Set type: genes differentially expressed between conditions of a GEO RNA-seq study

Up-regulated or higher (250):
RBBP8, COA7, S100A13, CFAP97, TIMM8B, INPP4B, SNU13, ATP5MC3, CCND1, HNRNPA1P33, SF1, SUMO3, GAPDH, HNRNPK, SF3B6, EGFLAM, KCTD10, YBX1, ZWILCH, TOMM6, C19orf48P, NME2, RCSD1, PMM2, PPIF,
SRXN1, RPL7L1, NME4, RAN, PARL, TOMM20, POLR2L, EIF1, COX7B, THAP4, LRRC59, CALM2, CDC123, GCLC, RSU1, PI15, ARHGAP18, ENO1, GYPC, ISCA1, CLNS1A, RBM8A, PITPNB, NDUFB10, TOMM5,
COTL1, CMC2, CNDP2, DCPS, SEC14L2, BCCIP, OSBPL10, CNBP, CDK7, RUVBL1, CMTM7, STAMBP, MRPL3, MRPS23, RCC2, FTSJ1, VDAC1, DMD, UROS, TCEAL8, ATP5MK, MTAP, CAV2, SNRPD3, SET,
METAP2, CYB5B, GINS4, MRPL19, AIMP2, NIP7, UBE2N, PRDX6, RAD51AP1, RABEPK, TXNDC9, RNF4, RITA1, SSBP1, GTF3C2, TMX4, MKKS, PRPS1, LYPLA1, RHNO1, KCNJ5, EIF4A1, LSM6, MRPL20, SETD3,
RBM3, LRRFIP2, SMIM30, RSL1D1, PARVB, SNRPD1, TAGLN, FBL, KLRK1, C19orf33, PRDX1, CAVIN1, MCM6, SHROOM2, PES1, SNRPB, CBX1, FARP2, VKORC1L1, CDK4, PRPF19, MICOS13, NOP16, MRFAP1, OGFOD1,
CNP, AK2, SH3BP5, ANP32B, EOLA2, ATXN10, EBNA1BP2, MAPK3, KLK6, NUAK1, ASNSD1, KNSTRN, HNRNPAB, ACP1, ANKRD13A, MCCC2, PIK3R3, PWP1, TXNDC17, SMYD3, BZW2, EIF2S1, EID1, GCLM, MCM4,
TUBA1B, HDIP1, CCM2, C11orf98, TIMM17A, C1QBP, RMND1, PCTP, DCTPP1, SNRNP40, LRRC58, SERBP1, KARS1, PCNA, CCDC25, NPM1, C14orf119, TAF9, ERI3, VDR, NOB1, CENPN, MRPS16, BRCC3, PYGB,
MEMO1, PTPMT1, ZC3H15, SBSPON, CKS2, RSL24D1, FHDC1, PFDN1, PSMC3, ENY2, CMSS1, NME1, NIPSNAP2, CAPZA1, CAV1, SKA2, LANCL2, CIAO2A, PA2G4, ST3GAL5, SRSF3, MOB3B, CKS1B, MYL9, ATP5F1C,
CIAPIN1, GNB4, NNMT, SLC25A38, EIF4E, DCAF7, SYT12, CYCS, POLR2F, POLR3H, RFC3, MYLK, PPP1CC, H2AZ1, MRPL47, NDUFS5, RFLNB, HNRNPA1, PSMA5, SNRPD2, SEH1L, LGALS1, HMGB3, POLE3, ATP5MF,
TFAP4, TIMM9, PRMT3, STARD7, DCAF12, SLIRP, MT1E, PGM1, SCOC, SKP2, FARSB, EIF5A, SLC25A32, SNRPG, MRPS17, ECHDC1, LXN, SEPHS2, FOXM1, MRPS18B, SNX9, DCUN1D5, STRAP, CRLS1, EIF5A2

Down-regulated or lower (250):
P4HA2, USP32P1, SPRY4, NYNRIN, IER3, AHSA2P, HSPB8, ZFAND2A, GSDMC, DNAJB1, RBM39, CLDN4, CCDC14, GPRC5A, UNC13B, OGT, HLA-K, GOLGA6L5P, RAD52, ACTBL2, MANBA, IL6, SVIL, SEMA4C, USP53,
ZNF83, DUSP1, IER5, FKBP4, DNAJA1, CFB, VMP1, TBX3, POLR2A, NADSYN1, HS3ST1, ANO8, SRSF11, KIAA1549L, ZNF862, ZNF211, IGSF9, STK36, GDF6, MATCAP1, ZNF761, CXCL8, CEP164, PAN2, TRIB1,
ZNF841, TNFRSF11B, NKTR, C1R, PLEKHA8, TIAM2, ZNF208, OXTR, LHFPL2, NOTCH1, SLC12A6, ABCB6, JUN, PNISR, SFI1, ZNF737, SMIM10L2A, RBM5, SMARCC2, GM2A, SYTL2, ERRFI1, MUM1, TIA1, CHORDC1,
YJU2B, ATF3, PRPF38B, PLAU, TNFRSF14, FAM227A, CRYAB, CCNL1, PLK3, RECQL5, LIF, ZNF600, HSPA1A, FBXW10B, PMAIP1, CCL20, LENG8, TSPYL2, CXCL5, CBFA2T2, TNFSF14, PAPLN, DOCK4, GOLGA2P7, KIFC2,
ZNF432, CD274, GABRE, SUGP2, SLC9A3, IFRD1, STK40, HSPA1B, TAP1, BMP2, SLC22A15, CCNL2, TJP1, DMAP1, ANKZF1, HSPH1, HSPA6, ABHD3, NRBP2, FOSB, NEU1, TJP2, CYTH2, TNFAIP3, B4GAT1,
PLEKHG5, DUSP8, WRAP73, ZNF75A, ENGASE, HSPA7, PLAUR, ADCY7, DUOX1, CWH43, GTPBP2, CXCL3, ANO9, ELMOD2, CHKB, ARHGEF2, STX16, DUSP5, PARP12, EVC2, TLR2, ACP7, NFKBIZ, PDZD2, MITD1,
STAT2, SIRT7, PRPF39, MSL1, HERC2P3, NPEPPS, NFATC2, SEC31B, SLC22A5, KLF6, SP6, DNER, ACADVL, KDM6B, SLCO3A1, ZCCHC8, EFCAB7, APBB3, WNT9A, SUPT7L, SLC11A2, PGGHG, BAG3, ZC3H12A, SEMA7A,
PLEKHM1P1, KANSL1L, PPP1R15A, ALS2CL, DNASE1, ANKRD13D, ZFP36L1, C6orf141, DENND4B, DNAJB4, RAET1L, ADCY9, HAS3, HECTD4, FOSL1, RESF1, GDF15, WHRN, SOD2, NXF1, EHBP1L1, INTS3, MST1R, PPP2R5B, RAB24,
NR4A1, DNAJA4, KIAA1671, EIF4A2, TRIM22, DGKA, C1S, HDAC6, HSP90AA1, TUBE1, N4BP2L2, SKIL, ZNF217, TNFAIP2, EDC4, DMXL1, BCORL1, FMNL2, FHOD1, TNFRSF25, TAF1C, NOCT, ADM2, IL7R, HERC2P2,
DUSP6, SPIRE2, KRT16P6, ATP8B1, WSB1, CXCL1, ATG16L2, INHBA, EZH1, MCOLN3, CPT1B, XPC, FGF11, ABTB2, SAA1, LUC7L, PLXNA2, PTPRM, SLC8B1, ABHD15, CXCL2, CGAS, TPP1, DLC1, ARHGEF4
